# BE-68-LK29_0.1uM

Organism: Homo sapiens
Source: Harmonizome dataset NIBR DRUG-seq U2OS MoA Box Gene Expression Profiles
Set type: drug perturbation
Association: gene-drug perturbation associations by differential expression of gene following drug perturbation
Measurement: gene expression by RNA-seq

Dose=0.1uM, Valproic Acid, GABAergic Transmission Enhancers;Histone Deacetylase 1 (HDAC1) Inhibitors targeting ABAT, ACADSB, HDAC1, SCN1A, HDAC9 (Novartis, 3121)

Increased expression (9):
MRPS11, RHOG, RPLP1, PPDPF, RPL18A, PARK7, GAPDH, BCO1, DRAP1

Decreased expression (3):
C1QBP HMGN4 YBX2

Link: https://pubchem.ncbi.nlm.nih.gov/compound/3121
